Organism: Homo sapiens
Source: Enrichr library LINCS L1000 Chem Pert
Set type: genes differentially expressed after treatment with a drug or compound
Resource: https://clue.io/

Up-regulated or higher (20):
ITGA6, KIF20A, LRRFIP1, SPINK2, FOSL1, PLK1, MAGEA6, MYBL1, MAGEA1, SGCE, MAGEA12, CDC20, BDKRB2, ELF5, MAGEA3, PRKACB, SPINK1, TMEM97, TCTN1, ISOC1

Down-regulated or lower (46):
KRT19, EIF5A, NR1H2, PDZK1IP1, CTSG, ZBTB18, TF, S100A9, TCF4, SELENOP, MUC1, IFITM1, ALOX5, CEACAM6, LTF, NAMPT, INSIG1, CSTA, MBNL2, HBD, FASN, SLC1A3, LCN2, LGALS3, TPSAB1,
RGS2, MS4A3, BEX1, PDZK1, GPX3, ALDH1A1, SPRY1, CHI3L1, SCD, OLFM4, WFDC2, AZGP1, MAF, SLPI, CCND2, AQP1, UGCG, PFKFB3, CDH2, IL17RB, SNCA

Gene list: LJP009 HCC515 24H-AZD-1480-10
